CPC006 MDST8 6H-uk 356618-10.0
Homo sapiens, Enrichr library LINCS L1000 Chem Pert

Set type: genes differentially expressed after treatment with a drug or compound
Resource: https://clue.io/

Up-regulated or higher (74):
AAMDC, AASS, ACOX1, ACTL7A, ADD3, ANAPC13, ANAPC5, ANGEL2, APBB2, ARAP2, ATXN10, C2orf68, CDC25B, CHGA, CLCN4, CLOCK, COCH, COL4A3, COLQ, COMMD4, CORO1A, CREM, CRTC1, CRY2, CSF3R,
CYTH1, DSP, EFNB2, EFR3B, EID1, ELK4, FBLN2, FERMT2, FEV, FSTL3, GABRP, GALK2, GAPDH, H2BC8, HSD17B10, HSPH1, IFNA10, IL13RA1, IL27RA, JMJD7, KAT7, LMO4, LMX1B, MELK, MFNG,
MICALL1, MYBL2, NCK1, NPM1, NR0B1, NR0B2, NRG1, PNLIPRP2, PRAF2, PRY, PTK2B, PTPN6, QTGAL, RARB, RBMS1, RENBP, RITA1, RRAGA, TCP10L3, UBR5, WASHC3, WNT6, WWC2, ZNF83

Down-regulated or lower (85):
- ABCC3 (ATP binding cassette subfamily C member 3)
- ABI2 (abl interactor 2)
- ABL1 (ABL proto-oncogene 1, non-receptor tyrosine kinase)
- ACBD3 (acyl-CoA binding domain containing 3)
- ACYP2 (acylphosphatase 2)
- ALDH1A2 (aldehyde dehydrogenase 1 family member A2)
- ALMS1 (ALMS1 centrosome and basal body associated protein)
- ALOX5AP (arachidonate 5-lipoxygenase activating protein)
- AP1M2 (adaptor related protein complex 1 subunit mu 2)
- AP1S1 (adaptor related protein complex 1 subunit sigma 1)
- AP1S2 (adaptor related protein complex 1 subunit sigma 2)
- ARHGAP28 (Rho GTPase activating protein 28)
- ARID3B (AT-rich interaction domain 3B)
- ARL4C (ARF like GTPase 4C)
- ASAP3 (ArfGAP with SH3 domain, ankyrin repeat and PH domain 3)
- ASCC3 (activating signal cointegrator 1 complex subunit 3)
- ASIC2 (acid sensing ion channel subunit 2)
- ASPN (asporin)
- BATF (basic leucine zipper ATF-like transcription factor)
- BFAR (bifunctional apoptosis regulator)
- BRCA2 (BRCA2 DNA repair associated)
- C6orf62 (chromosome 6 open reading frame 62)
- CA12 (carbonic anhydrase 12)
- CACYBP (calcyclin binding protein)
- CBFA2T2 (CBFA2/RUNX1 partner transcriptional co-repressor 2)
- CCT8L2 (chaperonin containing TCP1 subunit 8 like 2)
- CCZ1 (CCZ1 vacuolar protein trafficking and biogenesis associated)
- CD8B (CD8 subunit beta)
- CDC14B (cell division cycle 14B)
- CDK16 (cyclin dependent kinase 16)
- CIB2 (calcium and integrin binding family member 2)
- CLPP (caseinolytic mitochondrial matrix peptidase proteolytic subunit)
- COL8A1 (collagen type VIII alpha 1 chain)
- CR2 (complement C3d receptor 2)
- DAXX (death domain associated protein)
- DHRS2 (dehydrogenase/reductase 2)
- DLGAP1 (DLG associated protein 1)
- DLGAP4 (DLG associated protein 4)
- DNAJC16 (DnaJ heat shock protein family (Hsp40) member C16)
- DNAJC4 (DnaJ heat shock protein family (Hsp40) member C4)
- DPYD (dihydropyrimidine dehydrogenase)
- DSG2 (desmoglein 2)
- DUSP26 (dual specificity phosphatase 26)
- DVL3 (dishevelled segment polarity protein 3)
- E2F4 (E2F transcription factor 4)
- ENSA (endosulfine alpha)
- FNDC4 (fibronectin type III domain containing 4)
- GNB5 (G protein subunit beta 5)
- H2AC11 (H2A clustered histone 11)
- HCN2 (hyperpolarization activated cyclic nucleotide gated potassium and sodium channel 2)
- HHEX (hematopoietically expressed homeobox)
- HIC2 (HIC ZBTB transcriptional repressor 2)
- HTRA1 (HtrA serine peptidase 1)
- IFNA2 (interferon alpha 2)
- ITCH (itchy E3 ubiquitin protein ligase)
- ITGA8 (integrin subunit alpha 8)
- ITPR3 (inositol 1,4,5-trisphosphate receptor type 3)
- KCND3 (potassium voltage-gated channel subfamily D member 3)
- KDSR (3-ketodihydrosphingosine reductase)
- KIF5B (kinesin family member 5B)
- KIR3DL1 (killer cell immunoglobulin like receptor, three Ig domains and long cytoplasmic tail 1)
- LDB3 (LIM domain binding 3)
- LHCGR (luteinizing hormone/choriogonadotropin receptor)
- LRP10 (LDL receptor related protein 10)
- MAB21L2 (mab-21 like 2)
- MAPK9 (mitogen-activated protein kinase 9)
- MRPL24 (mitochondrial ribosomal protein L24)
- MYO1F (myosin IF)
- NALF2 (NALCN channel auxiliary factor 2)
- NAXD (NAD(P)HX dehydratase)
- NOTCH1 (notch receptor 1)
- NPAS1 (neuronal PAS domain protein 1)
- NRCAM (neuronal cell adhesion molecule)
- NRSN2 (neurensin 2)
- NRTN (neurturin)
- OGDH (oxoglutarate dehydrogenase)
- OPLAH (5-oxoprolinase, ATP-hydrolysing)
- PPIA (peptidylprolyl isomerase A)
- PPP1R16B (protein phosphatase 1 regulatory subunit 16B)
- PSMC6 (proteasome 26S subunit, ATPase 6)
- PTK2B (protein tyrosine kinase 2 beta)
- RADX (RPA1 related single stranded DNA binding protein, X-linked)
- RIMS2 (regulating synaptic membrane exocytosis 2)
- SCRN1 (secernin 1)
- TP53BP2 (tumor protein p53 binding protein 2)
